Organism: Homo sapiens
Source: Enrichr library LINCS L1000 Chem Pert
Set type: genes differentially expressed after treatment with a drug or compound
Resource: https://clue.io/

Up-regulated or higher (13):
- ADH5 (alcohol dehydrogenase 5 (class III), chi polypeptide)
- ATP6V0E1 (ATPase H+ transporting V0 subunit e1)
- BLCAP (BLCAP apoptosis inducing factor)
- CASKIN2 (CASK interacting protein 2)
- FOXM1 (forkhead box M1)
- GIT2 (GIT ArfGAP 2)
- ITGBL1 (integrin subunit beta like 1)
- POLR1HASP (POLR1H antisense, pseudogene)
- PTPN21 (protein tyrosine phosphatase non-receptor type 21)
- RAB11FIP2 (RAB11 family interacting protein 2)
- SNCA (synuclein alpha)
- ZNF839 (zinc finger protein 839)
- ZPBP (zona pellucida binding protein)

Down-regulated or lower (14):
- VAV3 (vav guanine nucleotide exchange factor 3)
- RPA1 (replication protein A1)
- IL1R1 (interleukin 1 receptor type 1)
- C1orf35 (chromosome 1 open reading frame 35)
- APOOL (apolipoprotein O like)
- CD164 (CD164 molecule)
- NPEPL1 (aminopeptidase like 1)
- DOCK6 (dedicator of cytokinesis 6)
- EN1 (engrailed homeobox 1)
- PIN1 (peptidylprolyl cis/trans isomerase, NIMA-interacting 1)
- RREB1 (ras responsive element binding protein 1)
- REEP4 (receptor accessory protein 4)
- COPS8 (COP9 signalosome subunit 8)
- COPS7B (COP9 signalosome subunit 7B)

Gene list: CPC015 MCF7 24H-cgp 57380-10.0
